CPC020 MCF7 24H-BRD-K85660637-10.0
Homo sapiens, Enrichr library LINCS L1000 Chem Pert

Set type: genes differentially expressed after treatment with a drug or compound
Resource: https://clue.io/

Up-regulated or higher (45):
ABCA1, ADAMTS8, ADH5, ALDOB, ALMS1, AMT, AMZ2, ANKRD12, APBB2, APOE, ASRGL1, B3GALT1, BAG4, BNC2, C2orf68, CASKIN2, CCL5, CD40, CD47, CD81, CDHR1, CLN3, CRIM1, CYP2W1, DLGAP4,
DPYSL4, EHMT1, EP300, ERG, ERGIC3, ERLIN1, FH, GABRB3, GATA3, JPT2, KANSL1L, MBNL2, MISP, NCK2, PROS1, PTK2B, SMNDC1, SNCA, SYNGR3, USP14

Down-regulated or lower (26):
- ALDOA (aldolase, fructose-bisphosphate A)
- ETF1 (eukaryotic translation termination factor 1)
- PRDM2 (PR/SET domain 2)
- NR4A2 (nuclear receptor subfamily 4 group A member 2)
- GAR1 (GAR1 ribonucleoprotein)
- SLC22A1 (solute carrier family 22 member 1)
- EPAS1 (endothelial PAS domain protein 1)
- PHC1 (polyhomeotic homolog 1)
- PTMA (prothymosin alpha)
- FERMT2 (FERM domain containing kindlin 2)
- OXCT1 (3-oxoacid CoA-transferase 1)
- MARS1 (methionyl-tRNA synthetase 1)
- TDRD3 (tudor domain containing 3)
- EIF1AX (eukaryotic translation initiation factor 1A X-linked)
- BRD3OS (BRD3 opposite strand)
- COPS8 (COP9 signalosome subunit 8)
- ALDH3B1 (aldehyde dehydrogenase 3 family member B1)
- GYG2 (glycogenin 2)
- PPP1R14B (protein phosphatase 1 regulatory inhibitor subunit 14B)
- COPS7B (COP9 signalosome subunit 7B)
- NR2E3 (nuclear receptor subfamily 2 group E member 3)
- SLC30A10 (solute carrier family 30 member 10)
- LMX1B (LIM homeobox transcription factor 1 beta)
- EFCAB11 (EF-hand calcium binding domain 11)
- LSM14A (LSM14A mRNA processing body assembly factor)
- APOOL (apolipoprotein O like)
